Organism: Homo sapiens
Source: Harmonizome dataset LINCS L1000 CMAP Chemical Perturbation Consensus Signatures
Set type: small molecule perturbation
Association: gene-small molecule associations by differential expression of gene following small molecule perturbation
Measurement: gene expression by L1000 assay

Increased expression (3):
E2F2 NFKBIB SIRT3

Decreased expression (4):
EPHB2, NR3C1, PIP4K2B, SART3

Set: fenspiride
